Organism: Mus musculus
Source: Enrichr library Gene Perturbations from GEO
Set type: genes differentially expressed after knockdown, knockout, mutation or overexpression of the named gene
Resource: http://www.ncbi.nlm.nih.gov/geo/

Up-regulated or higher (172):
Egr2, Tm2d1, Csgalnact1, Esco2, 2610316D01Rik, Mief2, LOC100504796, Prr3, Sult2a8, Ccndbp1, Klhl42, D4Ertd76e, Smim3, Tmem185b, Tle1, Aph1b, Ccdc73, Ttc5, Exosc7, Zfp113, Eda2r, 1700100M05Rik, Mkrn3, Ddx24, Alyref2,
Dusp4, Trhde, Rbp4, E030016H06Rik, Spin4, Ccno, Gsg1, Trim13, AI450353, Ranbp1, C1qb, 2610524H06Rik, Lsm3, Pfn1, D1Ertd564e, 2610034E01Rik, Lsm5, Slc22a29, 5930409G06Rik, Rnf167, Rem2, Zfp667, Rprm, Gem, Gm12669,
AA414993, A130006I12Rik, Socs3, Mns1, Cdkn2aip, Btg2, 5930403N24Rik, Tmem35a, Birc2, Gngt2, Trp53inp2, Tmem234, Alyref, Dlx2, Pnp2, Epha8, Tafa2, Cyp2e1, Ormdl3, Plgrkt, Atp2b4, Bcl10, Gm5891, Rab26os, H2bc4,
Commd7, Dusp5, Psmb2, Hdac6, Gm9958, D030002E05Rik, Uqcrc1, Borcs5, Rabac1, Rps4l, Lurap1l, Ube2d1, Arpc4, Armh4, Crxos, Rps6ka6, Lsm2, Sall1, 6530403G13Rik, Nrsn1, Manf, 2810427A07Rik, B330016D10Rik, Heatr3, Ffar4,
Plaat3, Pclaf, Mrps18a, Stoml2, Txnip, Rab13, Zfp36, Stip1, C920006O11Rik, Zfp268, Nnat, 5730408K05Rik, H2ac23, Gm527, 5730414N17Rik, Siah1b, Rsl24d1, Zfp365, Arhgap11a, D530037H12Rik, Pcbd1, Ctss, LOC100047604, Mims2, Ankrd50,
Lrrtm4, Selenok, AI956758, Zfp654, Sap30, Lgals1, Sap18b, Hey1, Ndufaf1, Satb2, Cks1b, Lrrc58, Nudt2, Rhob, 4930579G24Rik, Sft2d3, Tex26, Ier3, Rcl1, Drd1, Klf10, Sall4, Foxg1, Lpar6, Kat5,
Stard3nl, Gdpd3, Iqcm, Cnpy1, Fkbp9, Rnase4, 2810001G20Rik, 4930422N03Rik, Etfb, Lsm12, H2ax, Ift46, Abt1, Rtkn2, BC052688, Ro60, Irx6, Pgap2, LOC630855, D15Ertd509e, 1500011B03Rik, B930096F20RIK

Down-regulated or lower (428):
Tmem130, Ccdc158, Gpr135, Tmem87a, Mettl28, Gpx1, Eno3, Ebf1, Tmem223, Sbk1, Auts2, Plekhb1, D230044B12Rik, Synpr, Naxd, C80258, Pou4f1, Meg3, Tmem181a, Rnf185, Qrsl1, Sh3bgrl3, Ankrd33, Igfbp5, Mrps21,
Nefl, Plekha6, GM19831, Rabep2, Kcnc2, Eno1b, GM6453, Sulf2, Pisd-ps1, Ppp1r13b, Spata1, Phc1, Rgl2, Gripap1, A930041H05Rik, D430030G11Rik, Ppa1, Snrpe, Tenm4, LOC100505027, Ctr9, Fyco1, Gng3, Slirp, BC017158,
Grik3, Mapkbp1, Iqsec3, LOC552873, Egr1, 2610030P05Rik, Nrbp2, Dlg3, LOC100505293, Tfap2a, Gm38457, Lin7a, Rexo4, Gad1, Crmp1, Megf10, Slc18b1, Krabd3, Fat4, 5730478J17Rik, Scrt2, Tmc4, Pam16, A730009E18Rik, Mab21l2,
Gm6860, Ralyl, Gm17750, Rfwd3, Gon4l, Pde6h, Polr2i, D14Ertd725e, Mien1, Zfp764, Fos, Dkk3, St8sia2, Chdh, Ank2, A930035E12RIK, Sag, Pisd-ps3, Ppp1r14c, Moxd1, Lrrtm1, Ccn1, Uxt, Prim1, Ninl,
Pgbd5, Cox6b1, Lss, Fez1, 6430597G12RIK, Mpp4, Sptan1, Srrt, 4933427D14Rik, Pde8b, Dubr, Tspyl4, Tox4, Heph, Arhgap33, Kctd15, 6330415B21Rik, LHFP, Mrpl34, 6030458A19Rik, Ldhb, Zmiz2, Szt2, Rtn1, Mettl3,
2700099C18Rik, Crym, Lrp4, Pnpla7, Plekhd1, Nyap1, 9130007G19Rik, Tafa3, Zfp382, Ccl27al, Klhdc1, Frem1, Clip3, Nrl, Slc35f1, GM19346, D2Ertd93e, 5930427L02Rik, Frmpd2, Zfp696, 6330417A16Rik, Pcdh7, Neurog2, Lrit1, Mtrf1l,
Prkar2b, BC068157, Fezf2, Aasdh, Tsen2, Cd200, Ctnna2, 4930406D14Rik, B930012P20Rik, Park7, Rgs4, Dlc1, AI448984, D7Ertd183e, 2310022B05Rik, Cryga, Mtpap, Zfp386, AI503316, Pde1b, Arhgap44, Hunk, Pitrm1, Cryba1, Zfp65,
A130001G05Rik, BB166591, D9Ertd256e, Mcm3ap, Snhg11, Zfp458, Cfap96, Ppp1r21, 9430081I23Rik, 5830411K21RIK, Ctnnd2, Golm1, Klhl29, Mark3, Dync2h1, Fgf15, Gm2606, Dzank1, Cbln2, Mapk10, Atosb, Gp1bb, Adamts20, Dxo, Bach2,
Xkr6, Sez6l, Brsk1, Copg2os2, Ubc, Chodl, 5330409N07Rik, 9430064K01Rik, 1500015A07Rik, Hbb-b1, Nr2e3, Flot1, Cpsf1, Tubb2a, Pnpla3, LOC100504837, Paupar, Runx1t1, Slc2a3, Plekhg2, Zfp944, Zfp362, Fgf12, Crabp1, Morn4,
Zfta, Ubl7, Dapl1, Slc18a2, 9130004J05Rik, 2900017F05Rik, Erich6, Gm11702, Gm3893, Wdr11, Snord104, Nefm, Bcs1l, Klc3, LOC100039111, Msh6, Stmn2, D230040J21Rik, Idh3g, Negr1, Cyp46a1, 5730458M16Rik, Kifc2, Ndrg4, Cyc1,
Fmn2, Fam98a, Tecpr2, Bag1, LOC100505088, Fat3, Crygd, Erdr1x, Abhd14a, Rbpms2, Nrcam, Sharpin, Sfi1, Peg10, Ppa2, Zfp600, Hps4, Cdh11, Zscan18, Polrmt, 6720475J19Rik, Rtl8c, Tbc1d24, Duxbl1, Isl1,
Bscl2, Srrm4os, Fam234a, Nipsnap1, Cfap210, Cadps, Jakmip2, F2r, Lrrn3, Rab33a, Krt73, Tjp1, 2310058N22Rik, Pacsin2, A130004G11Rik, Ankrd16, Gga3, Glra2, Snhg14, Ypel4, Rnf145, Amy1, Pcdh8, Frmd4a, Fhip2b,
Tsc22d1, Mapk1ip1, Ina, Rorb, 6430706D22Rik, St18, Pip4p1, E130110O22Rik, Tars3, Atp5f1e, Tbc1d2b, Ipo4, Nsg2, Itgb8, Cacna1d, Gca, Appl2, Reep1, Cxcl14, Sqle, Trip6, Gm10482, Bbs12, Mir100hg, Unc80,
Pou4f2, St6gal2, Vps16, Hba-a2, 9630010G10Rik, Stk11ip, Minar2, Crygf, Inpp5b, Slc6a1, AL023051, Gsta4, Sirt7, Psd2, Scrib, Wbp2, Mtnr1a, Adamts4, Mterf2, Btaf1, Scarb1, Primpol, Celf4, Hmmr, Xist,
Rmst, Fstl5, Rmnd5b, Ccl27b, Syt4, 3110039C02Rik, Rp1, Tnfsf9, Col6a1, Gm14022, D430033H22Rik, Vopp1, Tbcd, Yars2, Cox6a1, Gap43, C230037E05RIK, S1pr3, Emc2, Gtf3c3, A230055J12RIK, 9530086O07Rik, Mir9-2hg, Ndufs2, Zfhx2,
Reck, 8430437O03Rik, Zmym6, Cntn6, Anapc2, Amph, 4732423E21Rik, 9030425L15Rik, E230012J19Rik, Gria2, Hcfc1r1, Srebf1, Trim39, Tubb4a, Copz1, Ndufa1, Bnip3, Olfm1, Sirt2, Opn1sw, A830010M09Rik, Ftl1, Tfap2b, A930005G22Rik, AI465300,
Hes5, Gucd1, Ckap2, Psmc4, Zfyve26, Rtbdn, Rai2, Tfap2c, Firre, Zfand2a, Pkd1, Gad2, Rbpms, Uchl1, Stmn4, Miat, Rpgr, Ppp2r2c, Nhlh2, Fosb, Wdfy2, Tmem18, Crygb, Hspb6, Sh3yl1,
Rbp3, Rims1, B3glct

Gene list: Nrl Deficiency mouse GSE4051 sample 262
Study: GSE4051
